MYC OE MOUSE GSE55272 CREEDSID GENE 1826 UP
Mus musculus (genes given as human orthologs), ChEA3 benchmark signatures

Content: genes that go up after a single transcription factor is knocked out, knocked down or overexpressed (GEO study)

Genes (308):
ABCB11, ABCC2, ACTA2, ADAM7, ADAM8, ADAMTS1, ADAMTS4, ADCK1, AHSG, ALB, ALDOB, AMBP, ANGPTL1, ANPEP, APOA1, APOA2, APOB, APOBEC1, APOC3, APOC4, APOH, ARHGAP25, ATF3, ATP1A3, ATP2A3,
ATP6V0D2, ATP8A1, ATP8B1, ATP8B4, AZGP1, B4GALT5, BCL3, BHMT, C4BPA, C5AR1, C6, C9, CADPS, CALHM6, CAPG, CASP4, CCK, CCL19, CCL2, CCL3, CCL7, CCL8, CCN5, CCR5, CD300LD,
CD44, CD53, CD68, CD72, CD84, CDKL4, CDKN1A, CDKN2B, CDKN3, CDR2, CELA1, CH25H, CHL1, CLEC4D, COL12A1, COL6A1, COL6A2, COL6A3, COL6A5, CPB2, CPS1, CRISP2, CRP, CSF2RBP1, CSF3R,
CTPS1, CTSK, CTSS, CXCL10, CXCL13, CXCL2, CXCR2, CYBA, CYP1A2, CYTIP, DDAH1, DEFB130A, DHRS9, DOCK8, DPEP2, DTX4, DUOXA1, DUSP15, ELOVL2, ELOVL3, EPHB2, EYA1, F10, F2, F7,
FABP1, FABP7, FAM110C, FDPS, FETUB, FGB, FGF13, FGG, FGL1, FYB1, GADD45B, GASK1B, GC, GLRB, GNMT, GPNMB, GPR50, GPX5, GYS2, HAMP, HAS1, HCK, HDAC9, HEPHL1, HGD,
HMOX1, HPD, HPSE, HPX, HRG, HSPH1, ICAM1, IDO1, IER3, IFI30, IGFALS, IGKC, IGKJ1, IL18R1, IL1B, IL1R1, IL1R2, IL1RN, IL2RG, IL6, IL7R, INSIG1, IRF8, ITGAX, ITGB2,
ITIH2, ITIH3, ITIH4, ITPK1, JCHAIN, JPT2, KCNK3, KNG1, LACC1, LCN8, LCP1, LDLR, LILRA6, LILRB1, LILRB4, LIPF, LUM, LY9, MAL2, MAP1A, MAP3K20, MAT1A, MCOLN2, MEST, MIR24-1,
MIR30E, MIR382, MIR410, MIR504, MMP12, MMP3, MMP8, MOGAT2, MPEG1, MRC2, MRGPRG, MS4A4A, MS4A7, MSTN, MTARC1, MUC15, MYD88, MYO1F, NCKAP1L, NEDD4L, NFIL3, NFKBID, NKAIN2, NKD1, NR4A3,
NRIP2, NUP210, OLFML3, OLR1, ORM2, OSM, OTOP1, OTULINL, OXTR, P2RY6, PAH, PALLD, PANX1, PAQR9, PCOLCE2, PDE7A, PDE7B, PEG10, PFKP, PLA2G5, PLA2G7, PLAC8, PLAUR, PLEK, PLG,
PLPPR4, PRPS1, PTCHD4, PTX3, PVT1, PZP, RAB29, RET, RGS1, RGS16, RNASE9, RND1, RRAD, RUNX1, S100A8, S100A9, SAA2, SAA3P, SAA4, SACK1D, SBNO2, SELP, SEPTIN9, SERPINA6, SERPINC1,
SERPIND1, SFRP1, SH3PXD2B, SLA, SLAMF8, SLC10A1, SLC11A1, SLC15A3, SLC25A19, SLC2A10, SLC37A2, SLC38A3, SLC38A4, SLC39A14, SLC41A2, SLC5A7, SLC7A11, SORL1, SPACA1, SPI1, SPINK8, SPP1, SPRY3, SPRY4, STAMBPL1,
STC1, STING1, SYNPO2, SYP, TAT, TDO2, TFEC, TFPI2, TFR2, THBS4, TIMP1, TM4SF19, TM4SF5, TMEFF2, TNFAIP2, TNFAIP6, TNIP3, TPCN2, TRDN, TREM2, TTR, TUBB2A, UBD, UGT2A3, UGT3A1,
UGT3A2, UNC79, UOX, VAV1, VGLL3, VSTM2B, ZBP1, ZWILCH
